Organism: Homo sapiens
Source: Harmonizome dataset Tahoe Therapeutics Tahoe 100M Perturbation Atlas
Set type: drug perturbation
Association: gene-drug perturbation associations by differential expression of gene following drug perturbation
Measurement: gene expression by RNA-seq

Increased expression (100):
MYH9, HSP90B1, HSP90AB1, LMO7, EIF1, SPTBN1, DSPP, PPP1R15A, HYOU1, EZR, PLEC, TMSB4X, NFE2L1, HNRNPA2B1, ANXA1, CEACAM5, KRT18, GDA, RPS12, HSP90AA1, CALM2, MYOF, SEPTIN9, ASPH, RPS3,
SLC38A2, SET, HSPA8, RPS2, TXNRD1, FAT1, SRRM2, PABPC1, MBNL2, CALR, GOLGB1, AREG, B2M, KRT8, TPM3, HSPA5, TES, SPTAN1, CTNNA1, HUWE1, YWHAZ, MYL6, AKAP9, GCLC, HNRNPA1,
TIPARP, NARS1, RPL3, PKM, SMC1A, KLF5, PTPRK, LPP, DNAJC5, NUMA1, SMAD3, RPL37A, BRD2, TPI1, ITGA6, PDIA6, APLP2, CPNE1, TMF1, YWHAE, HSPD1, C6orf62, CLTC, DST, CDK6,
SYNE2, SOS1, RALGAPA2, FGFR2, PRPF8, LRRC59, KTN1, RPL26, CLMN, RPS8, EIF3A, NEDD4L, NCEH1, RPS27A, TOP2A, EEF1G, IQGAP1, AHNAK, EEF1A1, BAIAP2L1, NQO1, DNAJA1, GALNT5, RPL35, HNRNPU

Decreased expression (100):
NPSR1, GAPDH, GMDS, TPT1, NDRG1, POTEF, HSD17B12, CTNNB1, TMSB10, MAML2, RAB7A, RPS25, SCD, S100A10, WDR45B, S100A6, DLG1, HMGA1, RPS24, CLDN7, HMGCS1, PPDPF, LLGL2, P4HB, ERO1A,
CHCHD2, TRPS1, AUTS2, RAB1A, RPL35A, ZFAND3, INSIG1, SREBF2, PRKCA, ANO1, WSB1, HLA-A, BTG1, EGLN3, ACACA, SSH2, RBCK1, PIAS1, RPLP1, GNAS, FLNB, ACSS2, ATP5F1B, DEK, FASN,
ANLN, TMBIM1, RHEB, WARS1, EYA2, KRT7, CCND1, GPX2, AGAP1, PGK1, NF1, IRF1, CEMIP, CD46, IARS1, S100A9, PHF14, TBL1XR1, TMCC1, HMGB1, FDPS, ANXA2, TFF2, NUFIP2, HLA-B,
MECOM, CAMK2N1, SPINT2, C6orf132, DIAPH2, RAD51B, SMC4, CCNL1, SLC16A3, ITCH, DENND1A, EML4, GARS1, SLC6A14, KPNB1, TMPRSS4, DIAPH3, GNPDA1, ARHGEF3, ZNF609, RPL28, FDFT1, SAMD12, ACSL3, LAMA5

Set: Anastrozole_KATO III
Anastrozole perturbation in KATO III cell line (Tahoe Therapeutics)
